Triclosan_HepG2/C3A
Homo sapiens, Harmonizome dataset Tahoe Therapeutics Tahoe 100M Perturbation Atlas

Triclosan perturbation in HepG2/C3A cell line (Tahoe Therapeutics)

Set type: drug perturbation
Association: gene-drug perturbation associations by differential expression of gene following drug perturbation
Measurement: gene expression by RNA-seq

Increased expression (100):
DSPP, HSP90AB1, PLOD2, ERRFI1, ENO1, TF, GOLGA4, VEGFA, RPL26, RPL11, NEDD9, CRY1, P4HA1, CPE, RALGAPA2, UACA, RPS3, NAP1L1, FAM107B, SERPINE1, ITPR2, RPS6, DSTN, DDIT4, WAC,
KLF6, CEMIP2, HIVEP2, RPS12, RAPGEF6, EIF3A, RPS2, FHIP1A, AFDN, WWC2, KTN1, SERPINA3, SMAP1, FTH1, PRRC2C, BCLAF1, AHSG, QKI, RACK1, BNIP3, EIF1, LMCD1, NPM1, EZR, MYL6,
RPL37A, ESYT2, CRIM1, GRK3, NAMPT, NGLY1, INSIG2, LYZ, MED15, ID2, ARIH1, PER2, KIF21A, HNRNPR, PDE8A, TRA2A, TCIM, PPIL4, FAM13A, WDR45B, SET, PUM2, NUP58, DIAPH1, LRCH1,
MBNL1, RPS8, RBM33, CCDC146, UBXN4, MBNL2, SLC11A2, RNASEH2A, RPS14, ANKRD1, HERC4, FAM162A, ERO1A, SENP6, WDFY3, NFAT5, CXXC5, RCOR1, SEC24A, TCF7L2, ATF4, NOP58, MLLT10, SIK3, SYNE1

Decreased expression (100):
- APOB (apolipoprotein B)
- MT2A (metallothionein 2A)
- IGF2 (insulin like growth factor 2)
- IGFBP1 (insulin like growth factor binding protein 1)
- GPC6 (glypican 6)
- ITGA2 (integrin subunit alpha 2)
- TIMP1 (TIMP metallopeptidase inhibitor 1)
- APOA2 (apolipoprotein A2)
- AKAP12 (A-kinase anchoring protein 12)
- GPC3 (glypican 3)
- LRMDA (leucine rich melanocyte differentiation associated)
- MAML2 (mastermind like transcriptional coactivator 2)
- RPL35A (ribosomal protein L35a)
- NPAS2 (neuronal PAS domain protein 2)
- ZMYND8 (zinc finger MYND-type containing 8)
- SERPINA1 (serpin family A member 1)
- FNDC3B (fibronectin type III domain containing 3B)
- GAPDH (glyceraldehyde-3-phosphate dehydrogenase)
- GMDS (GDP-mannose 4,6-dehydratase)
- ATXN1 (ataxin 1)
- OSMR (oncostatin M receptor)
- TNFSF14 (TNF superfamily member 14)
- PARD3 (par-3 family cell polarity regulator)
- CP (ceruloplasmin)
- ELL2 (elongation factor for RNA polymerase II 2)
- EHBP1 (EH domain binding protein 1)
- MAP4K4 (mitogen-activated protein kinase kinase kinase kinase 4)
- RPLP1 (ribosomal protein lateral stalk subunit P1)
- ATP10A (ATPase phospholipid transporting 10A (putative))
- SLC38A2 (solute carrier family 38 member 2)
- FN1 (fibronectin 1)
- TMSB10 (thymosin beta 10)
- RRBP1 (ribosome binding protein 1)
- MRTFA (myocardin related transcription factor A)
- ZBTB20 (zinc finger and BTB domain containing 20)
- RPS27A (ribosomal protein S27a)
- CPEB4 (cytoplasmic polyadenylation element binding protein 4)
- RPL36 (ribosomal protein L36)
- RPL38 (ribosomal protein L38)
- TM4SF1 (transmembrane 4 L six family member 1)
- SMAD3 (SMAD family member 3)
- LPP (LIM domain containing preferred translocation partner in lipoma)
- MAGI2 (membrane associated guanylate kinase, WW and PDZ domain containing 2)
- TFPI (tissue factor pathway inhibitor)
- FTL (ferritin light chain)
- ACSL4 (acyl-CoA synthetase long chain family member 4)
- NRIP1 (nuclear receptor interacting protein 1)
- MSI2 (musashi RNA binding protein 2)
- RPS19 (ribosomal protein S19)
- IL6ST (interleukin 6 cytokine family signal transducer)
- NPR2 (natriuretic peptide receptor 2)
- HNRNPH1 (heterogeneous nuclear ribonucleoprotein H1)
- FLNB (filamin B)
- KRT8 (keratin 8)
- EML4 (EMAP like 4)
- DOCK4 (dedicator of cytokinesis 4)
- ROCK2 (Rho associated coiled-coil containing protein kinase 2)
- CRLS1 (cardiolipin synthase 1)
- AGO2 (argonaute RISC catalytic component 2)
- RPLP2 (ribosomal protein lateral stalk subunit P2)
- HIF1A (hypoxia inducible factor 1 subunit alpha)
- SOX5 (SRY-box transcription factor 5)
- ICAM1 (intercellular adhesion molecule 1)
- PDE4D (phosphodiesterase 4D)
- CNKSR3 (CNKSR family member 3)
- FOXP1 (forkhead box P1)
- MAP4 (microtubule associated protein 4)
- HPCAL1 (hippocalcin like 1)
- FERMT1 (FERM domain containing kindlin 1)
- ITGA1 (integrin subunit alpha 1)
- TBCK (TBC1 domain containing kinase)
- DHRS3 (dehydrogenase/reductase 3)
- SHANK2 (SH3 and multiple ankyrin repeat domains 2)
- HS2ST1 (heparan sulfate 2-O-sulfotransferase 1)
- ACTG1 (actin gamma 1)
- AHNAK (AHNAK nucleoprotein)
- NHSL1 (NHS like 1)
- TRIO (trio Rho guanine nucleotide exchange factor)
- SPSB1 (splA/ryanodine receptor domain and SOCS box containing 1)
- FARP1 (FERM, ARH/RhoGEF and pleckstrin domain protein 1)
- TPM4 (tropomyosin 4)
- SPATS2L (spermatogenesis associated serine rich 2 like)
- STAT1 (signal transducer and activator of transcription 1)
- ABTB3 (ankyrin repeat and BTB domain containing 3)
- FHIT (fragile histidine triad diadenosine triphosphatase)
- SLC6A14 (solute carrier family 6 member 14)
- VPS54 (VPS54 subunit of GARP complex)
- BCL2L1 (BCL2 like 1)
- IER3 (immediate early response 3)
- DDX5 (DEAD-box helicase 5)
- IGF1R (insulin like growth factor 1 receptor)
- IMMP2L (inner mitochondrial membrane peptidase subunit 2)
- MALRD1 (MAM and LDL receptor class A domain containing 1)
- TRIP12 (thyroid hormone receptor interactor 12)
- AOPEP (aminopeptidase O (putative))
- HMGA2 (high mobility group AT-hook 2)
- SPTBN1 (spectrin beta, non-erythrocytic 1)
- PLAC8 (placenta associated 8)
- ARL5B (ARF like GTPase 5B)
- RPS15 (ribosomal protein S15)
